STON1
Homo sapiens, CM4AI KOLF21J CRISPRi Gene Perturbation Atlas, Harmonizome

Up-regulated genes (252):
ABCA4, ABI3, ACRBP, ACSL1, ACSL5, ACVR1C, ADTRP, AFAP1L2, AIPL1, AKR7L, ALDH3B2, ALDH8A1, ALX1, ASB14, ASB9, ATOH7, ATP8B4, B3GALT2, B4GALNT1, BACE1, BAHCC1, BARX1, BATF2, BCL11A, BCL3,
BGN, BTNL9, C17orf114, CAGE1, CASZ1, CATSPERD, CCDC83, CCL3L3, CCN5, CD68, CD7, CDH10, CEP295NL, CFAP119, CFAP54, CHI3L1, CHRM4, CHRND, CIST1, CLEC20A, CLPP, CNTNAP4, COLEC10, CPHXL2, CRIM1,
CSTL1, CTXND2, CWH43, CXCR6, CYP2B6, DCAF12L2, DHRS2, DLGAP1, DNAH12, DPRX, DR1, DUSP26, EFR3A, EIPR1, ELFN2, EME1, ENTREP1, ERAS, ERICH6B, ETNPPL, EYA4, FAAH, FAM131C, FAM133A, FAM151A,
FAM181B, FERMT3, FGF20, FGF22, FNDC9, FOXC2, FXYD3, GABBR1, GALNT6, GATA4, GDPD4, GINM1, GJA3, GLIPR1L2, GLOD5, GNB5, GPHA2, GPR173, GPRC6A, HES3, HS6ST2, HSPA1L, IDO1, IFIT1, IL1B,
IMP4, INHBC, INSM1, INTS4, INTS9, IP6K1, JARID2, KATNIP, KBTBD6, KIF4B, KLHL42, KLHL6, KLK6, KRTDAP, LFNG, LHFPL6, LOC124900192, LOC124903372, LOX, LRRC26, LRRC40, LRRC52, LY96, MAMLD1, MAP3K19,
MATCAP2, MRPL53, MUSK, MYH15, NCMAP, NFE2, NLRP3, NOD2, NOTCH4, NOXO1, NPPC, NRG4, NTMT2, NUDT18, NXPH3, OOSP3, OPRL1, OR6C75, OR7D2, OTOA, PAQR6, PARP15, PATE4, PCDHB11, PCDHGA12,
PCP4L1, PDCL2, PHLPP1, PIK3R2, PIR, PLA2G1B, PLK5, PLSCR2, PNLDC1, POU5F2, PPP1R16B, PROB1, PROC, PRODH, PSD2, PSORS1C2, PTPRB, PTPRG, RAD50, RAMP3, RBM24, REP15, RGS8, RIN3, RIPPLY2,
RNF17, RTP3, RUMY3, SAPCD1, SCARA5, SCGB2B2, SCRT2, SCUBE1, SELENOT, SEMA4F, SERPINB8, SEZ6L, SFTPB, SHISAL2A, SHPRH, SLC10A5, SLC25A31, SLC38A8, SLC46A3, SLC6A13, SLC9B1, SLCO2B1, SLITRK1, SOX21, SP100,
SP7, SPATA3, SPDYE2B, SPIN2A, SPINK13, SPO11, SPP2, SRGN, STK17B, STRIT1, SV2C, SYCP1, SYT6, TBC1D3L, TBP, TBX20, TEX12, TEX19, TEX26, TEX264, THOC2, THSD1, THYN1, TLCD2, TMEM164,
TMEM176A, TMEM185B, TMEM196, TMEM204, TMEM255A, TNFAIP3, TSPAN16, TSPYL2, TTC21A, TTLL2, TXK, UAP1L1, UBE2QL1, UCP2, UPK2, UROC1, USP9X, UVRAG, VWA3B, XK, XKRX, ZC3H11C, ZMYND10, ZNF143, ZNF174,
ZNF25, ZNF284
